# Prkaca KO mouse GSE2413 sample 937

Organism: Mus musculus
Source: Enrichr library Gene Perturbations from GEO
Set type: genes differentially expressed after knockdown, knockout, mutation or overexpression of the named gene
Resource: http://www.ncbi.nlm.nih.gov/geo/

Up-regulated or higher (331):
2610005L07Rik, 2700079J08Rik, 3830403N18Rik, Aars1, Adam19, Adm, Ahcyl2, Akap12, Akr1b1, Akr1b8, Akr1c13, Anln, Anxa1, Ap3s1, Apobec1, Arf2, Arhgap12, Arhgdib, Arl6ip5, Arpc4, Asns, Atf4, Atf5, Atf7ip, Atp1a3,
Atp6v1f, Aup1, Baiap2l1, BC021614, Bcat1, Bcl2l13, Bet1, Bex1, Bicc1, Bid, Bmal1, Bmal2, Bms1, Bnip3, Borcs5, Brk1, Brpf1, C1galt1, Cadm1, Calu, Capza2, Carm1, Casp1, Casp2, Ccdc142,
Ccnb1ip1, Ccnd3, Cct7, Cd2, Chac1, Chchd10, Chchd6, Chmp3, Ckm, Clic4, Copg1, Copg2, Cops7a, Cox6a2, Cox7a1, Crbn, Cry2, Cryzl1, Csgalnact2, Csk, Cth, Ctsl, Cul1, Cyb5r1, Cyfip2,
Cyp2c23, Dctn1, Ddhd2, Ddit3, Ddit4, Ddr2, Dennd5a, Dhrs7, Dtx1, Dusp11, Eefsec, Eif4ebp1, Emg1, Emp3, Erg28, Ergic2, Esf1, Etnk1, Ets2, Exosc8, Ezh2, Fabp4, Farsb, Fbln2, Fbxl14,
Ferry3, Fgd6, Fkbp4, Gadd45a, Gars1, Gch1, Glmp, Glrp1, Gm11702, Gm2223, Gm8096, Gm9222, Golt1b, Gpld1, Gpr19, Gpt2, Gsto1, Gt(ROSA)26Sor, Herpud1, Hibadh, Hk2, Hmgcs1, Hspa4l, Htra2, Hycc1,
Iars1, Ifi202b, Ifi204, Ifrd1, Igf2bp3, Igsf8, Il17ra, Immt, Impdh1, Inpp5d, Ints13, Isy1, Itfg2, Itpk1, Itpr1, Jade1, Jagn1, Kbtbd2, Kcmf1, Lancl2, Larp1b, Ldhb, Lipt2, Lmo4, LOC100505088,
Lpcat3, Lsm3, Lsm5, Lsm8, Ltv1, M6pr, Mad2l1, Magea13, Mat2a, Mcm2, Med21, Mef2b, Mios, Mkln1, Mkrn2, Mlf2, Mob1a, Mogs, Mpzl2, Mrpl19, Mrpl35, Mrps35, Msmo1, Mst1, Mt2,
Mthfd2, Mtmr14, Mtpn, Nadk, Nagk, Nars1, Ncapd2, Ndufa5, Ndufa9, Nedd4, Nfu1, Nlrx1, Nmt2, Nop2, Nsdhl, Nt5c3, Nup210, Nupr1, Oaf, Ocel1, Oxct1, P2rx3, Pck2, Pcyox1, Pdgfrb,
Pds5a, Pex5, Pfkp, Pgam2, Pgrmc1, Pgrmc2, Phb2, Phc1, Phf10, Phgdh, Plac8, Plekha1, Plekha5, Plk4, Plxdc1, Pole4, Polr1a, Polr3g, Pon3, Pot1a, Pradc1, Psat1, Psph, Ptcd3, Ptcra,
Ptk2, Lars1, Pycr1, Pyroxd1, Rab7, Rabggta, Rabggtb, Rad18, Rad51ap1, Raf1, Raly, Rbbp9, Rcc2, Recql, Reep1, Reep6, Retsat, Rgl3, Rhno1, Rhox2a, Rhox4e, Rhox5, Rmnd5a, Rnf103, Rnf181,
Rpa3, Rpia, Rpn1, Rrm2b, Rrp12, Ruvbl1, S100a6, Scd1, Scpep1, Sec13, Sec61a1, Serbp1, Sft2d2, Shmt2, Skap2, Slc1a4, Slc1a5, Slc25a45, Slc3a2, Slc48a1, Slc6a9, Slc7a11, Slc7a3, Slc7a5, Smim10l1,
Smim30, Smoc1, Smo, Smyd5, Snrnp27, Snrpg, Snx19, Sorbs1, St7, Stambp, Stard4, Stc2, Stmp1, Stra6, Suclg1, Suclg2, Syngr2, Tamm41, Tars1, Tax1bp1, Tbc1d10b, Tbpl1, Tex261, Tex52, Tfpi,
Tfrc, Timcc, Tlr1, Tm7sf3, Tmc4, Tmem168, Tmem209, Tmem50b, Tnk2, Tnpo3, Tpi1, Tpr, Tprkb, Trib3, Trim59, Trnt1, Tsc22d1, Tsc22d3, Tuba3a, Uba3, Ubr2, Usp39, Usp5, Vps50, Wbp11,
Wnk1, Xlr3b, Zbtb18, Zc3hc1, Zfp422, Zfp746

Down-regulated or lower (269):
St8sia1, Dok2, Sdc1, Marcksl1, Rbpms2, Pdlim2, Pkig, Sh3kbp1, Gramd4, Abcb1b, Mta3, Sstr2, Rras2, Oaz2, Plin2, Lamp2, Rasa3, Dgka, Tceal9, Hcls1, Zmynd8, Psme2, Ifi47, Plekha2, Tpst2,
Taf9-ps, H2bc4, Psmb8, Atp8a2, F13a1, Tspan13, Apmap, Ada, Selplg, Pou2af1, Gm15498, Ctla4, Tnfaip8, Anp32a, Trim30a, Rab20, Cacnb3, Tubb2a-ps2, Hes1, Yaf2, Itm2c, Erdr1x, H2-T22, Zfp61, Eif4e3,
Pitpnm1, Lclat1, Eps8, Fermt3, Ift80, Nr4a1, Epsti1, Alyref2, Naip5, Naxd, Zdhhc14, Prkar1a, Sesn3, Zkscan3, Casp8, Acaa2, Itk, Myl10, Ptpn22, Gypc, Fbxl12, Stap1, Abcb1a, Hmgcs2, Naip6,
Smyd2, Ppp4c, Arhgef1, Rgcc, Gpam, Irf8, Btg1, Acadvl, Patz1, Slc66a3, Sp100, Ndst2, Cpt1a, Isg15, Nsg2, Pmepa1, H2bc27, Gm9706, Tceal1, Lgals9, Sh2d1a, Gpsm3, Dppa2, Plpp3, Ccng2,
Trp53inp1, Yipf5, Spo11, Pglyrp2, Greb1, H2ac25, Neat1, Tspan9, Gpsm1, Dnajb4, H1f2, Paip2, Wif1, Prkca, Dusp10, Aim2, Kcna3, Hacd2, Cnot8, Lztfl1, Wdtc1, Nr3c1, 1700097N02Rik, Chd7, Cyba,
Rhoh, Cyb5a, Adcy7, Ssbp4, Id2, E430024C06RIK, Ptprf, Pnpla7, Slc22a3, H4c3, Tasp1, Glrx, H2az2, Sla2, Npepps, Esyt1, Hcst, Spats2l, Tspyl4, Msra, Frat2, Cby1, Csrp1, Cd28, Hnrnph1,
Psmb10, Gnb4, Rps6ka1, Ptpn18, Acot5, Lpxn, Ctse, Ubiad1, Txlng, Kcnmb4, Slc25a20, Rcsd1, H1f10, Btg2, Hnrnph3, Mxd4, Carhsp1, Nin, Pdcd4, Ablim1, Anapc11, Lims2, Prim2, Anxa11, Zfp53,
Ifit1, Tmed5, Hs6st1, Cnot2, Elf1, Sytl3, Macrod1, Slc35d1, Mapre2, Lime1, Slamf6, Lipg, Gpc1, Pik3c2a, Mcub, Lgals7, Gzma, H2ax, Cst7, Fyb1, Igfbpl1, Gata3, Capn5, Ube2d1, Frg1,
Prkd3, Hemgn, Il12rb1, Spint2, AI504432, Tcra, Syt13, Eci2, Rnf130, Cacna1c, Fbln1, Oasl1, Man1a, Cd53, Rgs2, Sh2d2a, Acot13, Gbp8, Gmfg, Gstp1, Celf2, Ccr9, Acss1, Tmem229b, Esm1,
Asb4, Pld3, Vrk1, Itm2a, 1200015M12Rik, LOC676708, Dntt, Cnp, Ppm1m, Dusp1, Ptk2b, Rdh10, Arl8a, B4galt1, Rps6kc1, Epb41, Cerk, Trib2, Lin7c, Actn2, Plin3, 3930401B19Rik, Zbp1, St8sia4, Tex2,
Adnp, Prkcq, H4c1, Sidt2, Sap30l, Trpv2, Casp3, Prkcb, Tubb2b, Ptpre, Zfp326, Scel, Endou, Tktl1, Cmip, Srgn, Crip1, Sell, Trat1

Study: GSE2413
